Gene set: lacticacidosis GSE29406 mcf7:308
Species: Homo sapiens
Database: Enrichr library MCF7 Perturbations from GEO
Study: GSE29406
Set type: genes differentially expressed in MCF7 cells after a perturbation
Resource: http://www.ncbi.nlm.nih.gov/geo/

Up-regulated or higher (310):
DHRS2, TRIM16, ZNF750, LAMC2, LOC100509764, PMAIP1, CYP24A1, IRF1, STAP2, MUC3B, CISH, TMEM123, SAT1, TMEM8B, HLA-C, RNASE4, KLF10, SNHG32, ACYP1, CHST15, R3HDM2, CAPN2, SPAG4, HCK, ABCC3,
ANXA3, MGLL, AHNAK, STAT4, ADPRM, EGR1, KDM7A, TSPO, BDH2, LETMD1, PLGRKT, SH3YL1, GSTM4, AUH, BMERB1, GSTM1, ADM, PIM1, GDF15, RTN2, FKBP9, DYNC2LI1, SAPCD1, CAPG, OXTR,
BATF, TAP1, WNT4, ATXN1, RABAC1, BEX4, FAM171A1, OPTN, LAMC1, FOXO1, UBE2L6, PLAAT3, MFAP2, JUN, CDK18, SOX9, SLC35D2, EIF4A2, SMAD3, PLA2G4C, NT5E, MMD, MITF, NDRG1, IFNGR2,
CKB, RUBCNL, BNIP3, PALM, GLT8D1, TMSB10, RNF44, RASA4, FGF7, MPZL2, KRT23, CTSF, VAT1, HLA-B, ZNF532, TESMIN, PGM1, KLHDC2, LIF, FHL2, FAM114A1, UGT1A4, DUSP10, AQP3, S100A6,
GOLGA6L5P, SYT17, RBPMS, BACE2, ANKZF1, PRKX, OPHN1, FKBP11, KRT83, NBL1, NFE2L3, TNFRSF21, TCEA2, COL6A3, LOC100510224, DBNDD1, RIPK4, ST3GAL5, PSG4, GPR87, IER5, TRPV1, IL4R, SYNGR3, WIPI1,
ZSCAN18, DNASE1L1, PSG7, HMGN4, DOK5, ZNF217, CTBS, INHBB, GSTM2, PMEPA1, P4HA1, GARRE1, CEACAM5, KIF13B, DHRS3, PLAC1, CLDN3, SCG5, GNA14, PSTPIP2, DDIT4, PYGL, TLR2, PPL, ANKRD28,
LITAF, TNFAIP3, PDE9A, ALDOC, CCDC28A, SCD5, BNIP3L, S100A2, BIK, FTH1, DRAM1, BCAS1, ZFP36, RRAS, SERPINA3, CRELD1, DNM3, MIR21, PSG6, TTC9, RELB, STON1, RHOQ, MTMR11, MB,
CAMTA1, RFX5, TXNIP, GID4, GALNT12, ORAI3, PSMB8, ANG, MAFF, SLC12A7, HLA-A, TGFBI, JUNB, N4BP3, MAGED2, IFT20, ULK2, ANKRA2, MAP3K14, TCTN2, UPK1B, NOP53, EFHD1, MSMB, PPP1R13L,
ADA, NUAK2, HEG1, ERO1A, WSB1, SINHCAF, CLDN4, S100P, APOBEC3B, MDK, ANXA1, RASGRP1, CD302, BDKRB2, GSAP, AKR1B10, RIN2, OPN3, ALDH1A3, HDAC5, ZNF137P, CXCL8, KRT81, PSG5, CYP1A1,
PCMTD2, ADAMTS9, POLD4, ABCC1, ENO2, RAB32, HLA-E, CCNG2, VLDLR, KIAA0513, SPACA9, TGIF1, GFPT2, KLF7, UGT1A10, MXRA7, MAGED4B, SNAI2, CALCOCO1, GPR137B, SPOCK1, PXDN, STC2, PDIA5, SEL1L3,
BBS1, YPEL5, TNFRSF12A, TMBIM1, FA2H, OLFML2A, CCN2, SCUBE2, PER3, PPFIA4, LMBRD1, PNRC1, PHYH, NFKBIA, DHX40, BHLHE40, CLMN, KDM5B, TNS3, NARF, CACNG4, NEDD9, MME, HECA, RLN2,
TIMP2, LGALS1, CD44, RRAGD, ZDHHC7, FOS, IGBP1, MYC, PSG9, GABRP, PTPRE, PLEKHG6, ACSF2, SIK1, ATF3, LTBP2, PFKFB3, CRABP1, PRSS8, GSTM3, PODXL, AGBL5, TYRP1, CCN5, DDX43,
KDM3A, DNAAF1, RCN1, THEMIS2, TMPRSS4, MXI1, AREG, SPRR1A, CTNNBIP1, MALL

Down-regulated or lower (290):
MAD1L1, IPO4, PDSS1, RPP25, COL4A5, HELLS, NECTIN3, ZFR, TP53I3, RIOX2, KCNE4, NCAM2, GALNT4, GINS4, SAMHD1, TXNDC15, NETO2, TIPIN, IFT56, HRAS, VAX2, DRC8, PDZK1, BMP5, IDE,
H2BC6, DLEU1, NBPF20, PKIA, H4C15, BPNT2, EMG1, GUSBP15, FKBP4, PAGR1, IRX5, MIS18BP1, H2AC11, KAT6B, CTH, LINC01963, PSMD3, MBNL3, HSD17B6, IFRD1, CERT1, FLRT3, ARG2, GREB1, MRTO4,
MCM10, P2RY2, H4C8, EIF4G1, TTLL7, CTSC, PGR, PCDH7, PSPH, DENND1A, H2AC16, CORO1A, RAP1GDS1, GJA1, BASP1, SLC26A2, NFAT5, STIMATE, IFI44L, SLC4A2, SGK3, SLC39A8, GPS2, ROBO1, AR,
H3C2, H3C10, NAP1L2, POLA2, SAFB2, ARL4A, TARP, H2AC17, PSMC3, E2F8, FAIM, PRLR, FBXL6, IFRD2, BBS7, CLN6, PPP1R10, MTG1, RBL1, ELOVL4, B4GALNT1, TSPAN5, H2BC9, MLLT11, ABCA12,
MPDU1, ZNF551, SMPDL3A, ADGRL2, XAF1, MAOB, SACS, RPRM, CXCR4, TCHH, POLR3B, ZFP69B, GRB2, MKLN1, SCYL2, PRKAR2B, SLC1A4, EXTL2, CTPS1, BRCC3, PIK3R1, DHX9, DPH2, GFRA1, SUV39H2,
OXCT1, NAA15, GMPPB, POGLUT2, DOLK, RPP40, ZWILCH, NOP56, RET, MEPCE, IFIT1, TMPRSS3, ZMPSTE24, AP1AR, EFNB2, GATC, ASF1A, PCOTH, TRGC2, ANKEF1, RASA2, EBNA1BP2, HEMK2, TOP1, UBTF,
H2BC7, ATF5, HPGD, MAFB, SLC25A21, GLRX2, CHEK1, HSPBP1, CCDC86, POLR2L, H2BC12L, NMU, DDX49, HPSE, TEAD1, NME1, WDR77, PALS1, LSG1, UBFD1, RSL1D1, FTO, SLC12A2, PON2, IFI44,
ADRM1, SMG1, DTL, ZFY, GLA, CDH18, NXPE3, PHB1, ZNF652, DDX39A, ACACB, KCNK2, BAG2, FABP5, PDF, TMEM260, CLSTN2, KCNJ8, QTRT1, OGFOD1, NPL, SNRNP25, ARMCX1, DNAJC3, DDI2,
BRCA2, SRPRB, B3GALNT1, MNS1, METTL1, H2BC11, CHORDC1, SECISBP2L, GPATCH2, KRR1, CXCL12, GTF2A1, H2AC7, CRYBG3, ADI1, MYO19, MOCS2, DEPDC1, CFAP44, BCLAF1, AGO3, DNAJA1, CDC6, BRINP3, PP14571,
CDC7, COX20, KNOP1, GUF1, DNAJB6, CXCL14, TENT5A, ORC1, DEGS1, ACAT2, NOP2, PLAC8, CDC73, RRS1, SGCG, ING3, HTATSF1, G3BP2, DCAF17, NDUFAF4, TMEM177, PSMG1, LANCL2, OLFM1, TAF13,
RSRC1, PCDH9, PRR14L, SRM, PC, MRPL19, NR2C2, GDAP1, HSPH1, SCD, UBXN8, SP110, GCLM, CHRNA5, DDX56, JAK2, TIMM50, DKFZP564C152, SOAT1, MEGF9, FRK, PHF14, RASSF8, BAG1, USP1,
SGK1, SMC5, UTP20, VGF, HCFC2, ETNK1, ABCG2, CAP2, LNPEP, ACYP2, FXN, DIRAS2, PRPF19, H2BC10, H2AC6
